Organism: Homo sapiens
Source: Harmonizome dataset Tahoe Therapeutics Tahoe 100M Perturbation Atlas
Set type: drug perturbation
Association: gene-drug perturbation associations by differential expression of gene following drug perturbation
Measurement: gene expression by RNA-seq

Increased expression (100):
FAM13A, NAMPT, GCLC, MYH9, CES1, PDE4D, CAMTA1, TOP1, PLEC, HYOU1, RNF145, NGLY1, ARRDC3, FHIP1A, HNRNPU, SRRM2, HSP90B1, DSPP, ADAM17, HELZ, RBPJ, ZC3H11A, ARGLU1, OGA, ZFC3H1,
TPD52, TMEM165, RUNX1, ROBO1, ATP13A3, FNIP1, WDR45B, DNAJC3, USP9X, HOOK2, NCKAP1, NDE1, SPAG9, OGT, UBA6, PDIA6, SUCO, GIGYF2, TNIP1, YEATS2, UBR5, RPL3, KANSL1, ZNF292, SMG1,
PUM2, NUP58, UBE2O, TFG, SOD2, SRP54, MACF1, KLC1, KDM6A, ANKRD10, MKI67, YAP1, CYLD, RICTOR, RNMT, P4HA1, BIRC3, TMF1, ESYT2, KMT2E, MAP2K1, ATP1A4, MARF1, MXI1, DYRK1A,
ARL8B, PPP2R2A, FRY, ANXA5, MAP4K4, ATG14, CCNG2, PJA2, HDLBP, KDM2A, BNIP3L, UVRAG, NPTN, TENT2, SEMA4B, RBM26, HUWE1, DYNC2I1, PCBP2, PPP1R15A, DMTF1, KDM3A, INSIG2, WASF2, SEPTIN2

Decreased expression (100):
- GAPDH (glyceraldehyde-3-phosphate dehydrogenase)
- TMSB10 (thymosin beta 10)
- EGFR (epidermal growth factor receptor)
- ASPH (aspartate beta-hydroxylase)
- GPRC5A (G protein-coupled receptor class C group 5 member A)
- MT2A (metallothionein 2A)
- EGR1 (early growth response 1)
- CEACAM6 (CEA cell adhesion molecule 6)
- THSD4 (thrombospondin type 1 domain containing 4)
- ACTG1 (actin gamma 1)
- PTPRM (protein tyrosine phosphatase receptor type M)
- SEMA3C (semaphorin 3C)
- CXCL8 (C-X-C motif chemokine ligand 8)
- S100A10 (S100 calcium binding protein A10)
- PDLIM5 (PDZ and LIM domain 5)
- RPLP1 (ribosomal protein lateral stalk subunit P1)
- TPT1 (tumor protein, translationally-controlled 1)
- LOC112694756 (uncharaterized LOC112694756)
- FTL (ferritin light chain)
- CEACAM5 (CEA cell adhesion molecule 5)
- LDHA (lactate dehydrogenase A)
- CST3 (cystatin C)
- RPL35A (ribosomal protein L35a)
- ANXA2 (annexin A2)
- PKM (pyruvate kinase M1/2)
- ARIH1 (ariadne RBR E3 ubiquitin protein ligase 1)
- NDRG1 (N-myc downstream regulated 1)
- MYO1E (myosin IE)
- EFNA5 (ephrin A5)
- RNF213 (ring finger protein 213)
- SEC61G (SEC61 translocon subunit gamma)
- PITPNC1 (phosphatidylinositol transfer protein cytoplasmic 1)
- TXNRD1 (thioredoxin reductase 1)
- OSMR (oncostatin M receptor)
- STC1 (stanniocalcin 1)
- AGAP1 (ArfGAP with GTPase domain, ankyrin repeat and PH domain 1)
- NABP1 (nucleic acid binding protein 1)
- PHLDB2 (pleckstrin homology like domain family B member 2)
- VCL (vinculin)
- RPS24 (ribosomal protein S24)
- HSP90AA1 (heat shock protein 90 alpha family class A member 1)
- FOXP1 (forkhead box P1)
- SLC38A1 (solute carrier family 38 member 1)
- PHLDA1 (pleckstrin homology like domain family A member 1)
- CCND1 (cyclin D1)
- ZSWIM6 (zinc finger SWIM-type containing 6)
- SLTM (SAFB like transcription modulator)
- IGFBP5 (insulin like growth factor binding protein 5)
- HERC4 (HECT and RLD domain containing E3 ubiquitin protein ligase 4)
- LPP (LIM domain containing preferred translocation partner in lipoma)
- INTS6 (integrator complex subunit 6)
- HLA-B (major histocompatibility complex, class I, B)
- RPS25 (ribosomal protein S25)
- IMMP2L (inner mitochondrial membrane peptidase subunit 2)
- RPL31 (ribosomal protein L31)
- ERO1A (endoplasmic reticulum oxidoreductase 1 alpha)
- B2M (beta-2-microglobulin)
- PATJ (PATJ crumbs cell polarity complex component)
- KRT7 (keratin 7)
- IGFBP3 (insulin like growth factor binding protein 3)
- CALM1 (calmodulin 1)
- IER3 (immediate early response 3)
- MYOF (myoferlin)
- RPS6 (ribosomal protein S6)
- IFI6 (interferon alpha inducible protein 6)
- AREG (amphiregulin)
- SRGAP1 (SLIT-ROBO Rho GTPase activating protein 1)
- SP100 (SP100 nuclear body protein)
- NHS (NHS actin remodeling regulator)
- MYO1D (myosin ID)
- CMIP (c-Maf inducing protein)
- RPL34 (ribosomal protein L34)
- EXT1 (exostosin glycosyltransferase 1)
- MAML3 (mastermind like transcriptional coactivator 3)
- NSUN6 (NOP2/Sun RNA methyltransferase 6)
- TJP1 (tight junction protein 1)
- CAV2 (caveolin 2)
- HMGA1 (high mobility group AT-hook 1)
- LMO7 (LIM domain 7)
- FTH1 (ferritin heavy chain 1)
- PTMA (prothymosin alpha)
- ANKRD12 (ankyrin repeat domain 12)
- FNDC3B (fibronectin type III domain containing 3B)
- TNS3 (tensin 3)
- BLZF1 (basic leucine zipper nuclear factor 1)
- BTG1 (BTG anti-proliferation factor 1)
- RPS8 (ribosomal protein S8)
- RPS23 (ribosomal protein S23)
- SHANK2 (SH3 and multiple ankyrin repeat domains 2)
- S100A11 (S100 calcium binding protein A11)
- LRP1B (LDL receptor related protein 1B)
- PARP14 (poly(ADP-ribose) polymerase family member 14)
- CD55 (CD55 molecule (Cromer blood group))
- GRAMD1B (GRAM domain containing 1B)
- CCSER1 (coiled-coil serine rich protein 1)
- RAB27B (RAB27B, member RAS oncogene family)
- RIMS2 (regulating synaptic membrane exocytosis 2)
- MYL12A (myosin light chain 12A)
- RPS3 (ribosomal protein S3)
- RPLP0 (ribosomal protein lateral stalk subunit P0)

Gene set: Edoxaban (tosylate monohydrate)_NCI-H1573
Edoxaban (tosylate monohydrate) perturbation in NCI-H1573 cell line (Tahoe Therapeutics)
